Organism: Homo sapiens
Source: Harmonizome dataset LINCS L1000 CMAP Signatures of Differentially Expressed Genes for Small Molecules
Set type: small molecule perturbation
Association: gene-small molecule associations by differential expression of gene following small molecule perturbation
Measurement: gene expression by L1000 assay

Increased expression (267):
EPHX1, CERS6, PRKAR2B, GATAD1, ZDHHC11, TIMP3, PSMB9, LGALS1, PDP1, 1060P11.3, TUSC3, AP3S1, TCEAL9, ADD3, PCCA, BACE2, IFITM3, TRA2A, TRIB2, CLEC2B, IL6ST, UCP2, UQCR11, CRIP2, SERPINF1,
GPRASP1, HLA-DQA1, ANKRD36B, NR4A3, SERPINA3, EIF5A, COL5A2, SYT1, TIPARP, MT1H, BCL6, IKZF1, NFIL3, DYNC1I1, SORD, NPIPB3, SF1, MT1F, ENO2, ANKRD10, NIBAN1, CYFIP2, H2AC25, DRAP1, CH25H,
HTATIP2, MEF2C, TXNIP, AKR7A2, MT2A, SECISBP2L, SDC2, SNX10, FOSB, ADH1B, COL6A1, CTSB, MT1HL1, ALDOC, LAPTM4B, MSLN, IL6, BHLHE40, CDKN1C, SPEN, SGK1, FUCA1, PKD2, GPR137B, ARMCX2,
LBH, FGFR3, CXCL8, H1-2, ITM2C, ITM2A, FAM107A, DEFB1, ZMAT3, ALDH5A1, H2BC5, TSPAN7, IFI6, PPP1R3C, TCF4, FOSL1, PXDN, GHR, GDF15, CCN2, COXFA4L2, ECM1, PALLD, SEL1L3, SOCS3,
TMSB15A, NDUFA1, COL21A1, QPCT, GSTM3, APOBEC3G, PDE4DIP, PLOD2, RGS1, DNPH1, MT1X, CHMP1B, NDUFB2, MT1E, YTHDF1, FOLR1, RHOBTB3, PAM, NQO2, BEX4, CD24, LOC100272216, CLEC11A, TFPI2, LAMP2,
CCN1, ADAMTS1, SNHG32, SCGB1A1, LAMP1, CAV1, FGF13, ATF3, SRSF11, ID4, TP53TG1, SMYD3, ABAT, KLF9, NR3C1, KCNE4, ALDH6A1, IGFBP7, BCHE, DUSP10, CYRIA, ZBTB20, LIF, ALDH1A3, SLC2A3,
XAF1, APOLD1, UCHL1, CLDN10, IFITM1, POLR2E, LYN, TMT1A, CHI3L1, CTSO, SPON1, POLR2L, MXI1, NCAM1, RAMP1, EDNRA, GOLGA8A, COL11A1, TPP1, DDX17, FRY, CLU, NTS, AKR7A3, WFDC2,
METRN, PLAU, CSRP2, GSTP1, SFRP4, GEM, CELF2, IFI44, CDKN2C, STC2, PELI2, PCBP2, TNFAIP3, PROS1, MPPE1, LGALS3, XYLT1, MAFB, TIAM1, SCPEP1, NR4A2, NPTX2, FHL2, PRAME, KLF7,
NMU, HBE1, PDE8B, ZEB1, CCNB1IP1, MICB, MT1M, GPNMB, PPFIBP1, ZSCAN18, MAOB, RAB31, GADD45B, SLC39A6, COLEC12, ATP6V0E2, INPP5F, CFI, CTSL, EGR1, HSPB8, PCOLCE2, CSTA, OSBPL1A, TPO,
UBE2E3, PLAT, DYNLT3, CADM1, OLFM1, GPM6A, REL, INHBA, SAT1, PCDH17, DST, NID2, ZNF264, NUCB1, MINDY1, STC1, ECHDC2, LDOC1, TNNT1, RGS16, AMFR, PDK4, MT1G, FOS, SQOR,
NR4A1, HGF, LOX, ISG15, HLA-DPA1, HBEGF, MAGEB2, EGR3, RBP1, AGR2, TIMP1, MAOA, ENPEP, RNMT, MEG3, KLHL24, PTGS1

Decreased expression (165):
XPO7, DNAJA1, CCNC, FZD7, TNS1, TASOR2, GABRP, ANXA3, RPL37A, KLF5, EPB41L4B, CEACAM5, SFN, SORL1, FERMT1, KRT23, SERPINB5, TMPO, S100A10, KRT17, CCNA2, CCNB2, DCN, S100A9, FBL,
STAB1, MID1IP1, CHGB, AUTS2, JPT2, IVNS1ABP, SLC35F2, FGB, PLXND1, DNAJB6, RAE1, SPINK1, CALM1, PLK1, HMGB3, CDC20, PCNA, CCT5, HPGD, IGL, CD164, SNRPB, FCGBP, S100P, DIPK1A,
HBD, LAMB1, RASA1, CRYBG1, TARP, CTBP2, S100A7, NR1H2, HMGB2, KLK6, DCK, RAPGEF2, POU2AF1, KCTD12, AKR1C3, IGHD, EGLN2, CDH1, KRT15, CPA3, MAP7, EIF1AX, OXA1L, DFFA, MKNK2,
KRT14, ACSL1, UBE3C, HNRNPA2B1, IGKC, HNRNPH1, ERBB2, NOC3L, LBR, ETS1, PTPN12, PADI2, LASP1, AKR1C1, PDZRN3, MARCKS, PSMG1, CDC25B, PPP3CA, CX3CR1, AKR1B10, ABCG2, TCTN1, IGHM, CXCL12,
ADAM10, MCM3, MELK, MALL, HSPA8, KRT6B, POLE2, MYO5C, TOX3, MBNL2, CEACAM6, TMEM97, TUBB4B, ITGB1BP1, TRIM14, CLTC, HSPA1A, TEX10, ATP1B1, TLE1, SYNCRIP, TNIP1, GRWD1, UBE2I, SLC12A2,
NUP62, NOP56, AKR1C2, SRSF1, CEACAM7, YWHAE, RNPS1, XBP1, CEP57, ATG3, HOXA10, CDK1, TAGLN2, TNS3, ELF5, MMP7, CA1, IGFBP4, YBX3, TM9SF3, TOB1, PUF60, LTF, JMJD6, MBNL1,
TXLNA, SEMA3C, H1-0, FGG, PLEC, TRIM29, CEACAM1, HEATR1, MRPS30, TM4SF1, ANXA7, DKK1, SOX4, RRM2, GPX2

Gene list: BRD-K79090631_CGP-60474_HT29_24_h_0.04_um
